Set: PAK1 knockdown 96h MCF7
Species: Homo sapiens
Database: Enrichr library L1000 Kinase and GPCR Perturbations
Set type: genes differentially expressed after knockdown, knockout, mutation or overexpression of the named gene
Resource: https://clue.io/

Up-regulated or higher (300):
DDR1-DT ERCC1 ZNF12 EXOC7 TEX13B MBD4 ZNF205-AS1 CD300A CALCR ZNF551 SIGLEC7 MTREX CSHL1 LRRC40 GCNT2 CCDC30 N4BP2L1 FXYD6 ZNF337 PCDHGA8 TSNAXIP1 WIZ RBM6 PDE4C BBS9
SNX29 FOXJ1 KCNJ1 FAAP24 PAM16 ECHDC3 ZNF280A CPLANE2 POLR3E KLHL28 MGRN1 IL1A NKX3-2 CDC16 MCOLN3 ZFTRAF1 SNRPA GYPC CRCP GSTA3 NTRK3 DNAI4 KCNC1 GABRB2 DNAI1
ZCWPW1 CHD2 ZBP1 ADAM30 ELL ZNF223 DMWD DHX35 RUNX1 NPRL3 KIR3DL1 CHAF1A LYL1 LDB1 CLOCK LIMK2 PTDSS2 NAB2 VEZT LAMA1 MGC2752 MSI1 NFIC CA5B DKFZP547G183
RAI1 APOE ASCL3 ADM2 TNFSF14 MICALL1 FADS3 SAG BCAN WDR46 COQ8A GH2 MC5R SH2B2 NMUR1 NEUROG1 PKNOX2 KLHL12 BCAP29 UBR2 CXXC1 CD86 SSTR2 HOXA6 FLJ11292
GCKR KHSRP AANAT KIR2DS3 IFT27 DYNC2I1 HPS1 ZNF44 OR3A1 AP5Z1 ITFG2 YY1AP1 CHRNA4 MDN1 PGGT1B SHTN1 KRT38 DNAH17 TTLL5 ZBTB7A RYR2 LRRC36 TULP2 AGRP ZC3H7B
GARNL3 MCCC2 ZNF573 PIK3C2A PACRG GDF9 SUSD6 LNPEP LOC647070 CRHR2 RBM10 ATP1B2 FARP2 MIER2 CADM1 PHIP GARRE1 RRN3P1 CLN8 CD300C OR2H1 MRE11 SGK1 CROCC SLC27A3
RPA4 CLDN16 TUB HCP5 GNG13 AJAP1 SMG9 TGIF2 SMAD5 MAK EIF3I EPM2A PHC3 MYH14 PCDH11Y PIK3R2 EFR3B NPAS2 COQ7 TESK2 KIR3DL3 ZIC3 ZBTB22 NDUFAF4 FAM135A
FKBP14 ITSN2 WDR76 CANT1 SRGAP3 PRDM12 SHPK IL25 FAM90A1 IQSEC3 SERPINA4 IQCK PLAAT2 OR7E24 RLBP1 IQGAP1 RGS3 GPR63 IL5RA WNT2B MCM4 ABHD18 SLC22A2 RDH5 NDST2
ZNF500 SLC38A10 H3C12 BRINP3 IL26 WRN IL36G GAS6 USP2 NUS1P3 CDH12 LARGE1 CCDC15 FSCN2 MAP2K5 UNC5C LHCGR RIOK3 HPR PLPPR3 LINC01711 DCT SEMA3G PER1 UNC93A
RPGRIP1 TF PRDM9 RPGRIP1L SS18 LIN28A SOX3 INSRR CDH1 EHF HSPA4 TTI2 RPS16 BCL11A OSGIN2 CCDC40 ZCCHC10 SOX1 POU3F1 PRPF31 SSBP2 ZNF654 H4C6 PRRC2A SPTBN5
MRPS18B ADRB3 PNMA8A NCALD NAA11 RRP8 MUS81 INE1 POLR2J4 SLC46A3 CACNA1B CYCS WWC3 MYO15A EPHA3 NDUFS3 ULK4 ARL4D BTN2A1 TEDC2 EHMT2 SLC67A1-AS ZNF217 GNGT1 FETUB
CRYBA1 SCCPDH RAB11FIP1 TPSG1 LPAL2 SLC43A3 LMAN2 EFNA5 TRPS1 PDE6A FAM107A SPATA6L CYP2C19 TAF7L SAYSD1 SLC9A3 ENY2 MAST1 GRPR CASP9 DRD2 ZNF587 MMP11 CALML3 ARHGEF2

Down-regulated or lower (300):
ABCB6, ABI1, ABRAXAS2, ACBD4, ACKR1, ACTR1A, ADGRF1, ADIPOR1, ADIRF, AKAP10, AKAP5, ANKRD12, ANTXR1, AOC2, AP2B1, AP5S1, APBA1, APLNR, ARAP3, AREL1, ARHGEF12, ARID4B, ASXL1, ATAD2B, ATP6V1D,
ATXN7L1, AVL9, BAIAP2L2, BORCS8, BRF2, BRIX1, C1orf159, C9orf40, CAD, CADPS, CATSPERZ, CCDC28B, CCL16, CDC23, CDC42EP2, CDR2L, CFL1, CHAC1, CHD5, CHML, CHPF, CHRNA2, CLDN9, CMKLR1, CNKSR1,
CNTNAP2, COG4, COG5, COQ2, COX6B1, CPLANE1, CSNK2A1, CSTF2, CTNNA2, CYP2A13, CYP3A4, DAZAP1, DBNDD1, DCAF17, DCLRE1A, DCTN3, DCUN1D1, DDX19A, DGKE, DHPS, DHX57, DIAPH3, DKFZP434C153, DMC1, DOCK1,
DOK4, DSN1, DUS2, DUS4L, EEF1AKMT2, EMC1, ENOPH1, EPB41L5, EPN1, ERGIC3, ERVMER34-1, EXOC6B, EXOG, FABP2, FARSA, FHOD1, FPGS, FRG1, FTL, GAPDH, GBF1, GCN1, GLP2R, GNL3LP1, GOLGA2P5,
GSTCD, GTF2A1, H1-1, H2BC13, HABP4, HACD3, HAND1, HAUS3, HECW1, HHAT, HMOX2, HPS6, HPSE2, HSD17B3, ICAM1, ICMT, IDI2-AS1, IFNA17, IFNA6, IFT122, IGH, IKZF4, IL12B, IL36A, INHBB,
IQCC, ITGB5, JAK2, KCNC2, KDELR3, KIF1C, KIF24, KIR3DX1, KLHL7, KNL1, KPNA2, KPNA3, KRT8, KSR1, LAG3, LARP4B, LARS2, LIME1, LMO7, LOC100131532, LRRC31, LTN1, LYPLA2, LYPLA2P1, MAGOH2P,
MAP7D3, MBL1P, MED8, MGAT5, MIA2, MIF, MIS18A, MLXIPL, MLYCD, MNAT1, MNMIP1, MORF4L2, MPRIP, MRM1, MRPL20, MRPL24, MRPL3, MSH4, MST1, MTHFS, MTSS1, MYL3, MYOD1, NAA16, NAA80,
NABP2, NCAPH, NCAPH2, NCLN, NDC1, NDOR1, NDUFB7, NECTIN1, NFKB1, NIN, NKX2-8, NMRK2, NOS1, NPTXR, NRF1, NSD3, NSDHL, NSMCE4A, NT5C, NUDT6, NUFIP1, OCRL, OGG1, OR1G1, OR7A5,
OTULINL, PARD6B, PBRM1, PCDHB12, PCYT2, PFDN6, PIN1P1, PIP4K2B, PNMA2, POFUT1, POLQ, POU6F1, PPP2R2B, PPP3CB, PPP6C, PREB, PRM1, PSD4, PUM2, PVR, RAB2A, RABL3, RAD51D, RALGPS1, RANBP9,
RBM34, RBMS2, RECQL5, RER1, RHCG, RNASEH2A, RND3, RPLP1, RPS13, RPS2, RPS23, RPS25, RPS29, RTN4, RUVBL2, SCN5A, SENP3, SENP5, SIGLEC8, SLC25A3, SLC28A1, SLC35F6, SLC37A4, SLC4A1AP, SLC7A1,
SLCO1A2, SMAD3, SMARCAL1, SMG5, SMPD1, SMURF1, SMURF2, SPN, SPTLC2, SQSTM1, SSR1, STAMBP, STMN1, STOML1, SULT4A1, SUMO2, SZRD1, TACC3, TAS2R7, TBKBP1, TBX4, TCAF1, TEX30, THNSL1, TIMM23,
TLR8, TLX1, TMED5, TMEM106C, TMEM109, TMEM59, TRADD, TRAF1, TROAP, TUBB, UBE2A, UBE2H, UBE3A, USP14, VPS33A, VPS33B, WAC, WDR1, YME1L1, YY2, ZDHHC3, ZFP30, ZNF134, ZNF324B, ZNF593
